Set: K562 TAZEMETOSTAT 10NM 24H
Species: Homo sapiens
Database: Enrichr library Sciplex Drug Perturbation Signatures 2025
Set type: genes differentially expressed after treatment with a drug or compound
Resource: https://jaspar.elixir.no/

Up-regulated or higher (499):
ABL1 ABL2 ABO ACADM ACTN4 ACTR3B ADAMTS3 AFDN AGAP1 AGO1 AGPAT3 AGR2 AK3 AMMECR1 ANK1 ANKRD11 APLP2 APPBP2 ARAP3 AREG ARHGEF3 ARPC2 ASB7 ASH2L ASPM
ASXL1 ATE1 ATP11B ATP2B1 ATP2C1 ATP6V1E1 BACH2 BAZ1B BCAS3 BCL2L13 BCOR BICD1 BIRC6 BMP2K BRIP1 BUB1 CALM2 CALU CAPN15 CASK CBFA2T2 CBFB CBL CC2D1A CCDC186
CCDC88A CCND1 CCND3 CCT2 CDK17 CDKAL1 CEP128 CEP350 CEP89 CHEK1 CHST11 CLASP1 CLASRP CLSTN1 CLTCL1 CMIP COG5 COMMD1 CPOX CREB3L2 CREM CRTC1 CSMD1 CSTF3 CUEDC1
CUX1 DAND5 DARS2 DBF4B DCAF10 DCP2 DDX39B DDX46 DEK DENND1B DEPDC5 DHDDS DHRS7B DHX37 DHX9 DIS3L2 DLG5 DNPEP DPP9 DST EEF1A2 ELAPOR2 ELF2 ELMOD3 ELP2
ELP4 EMC10 EMSY ENTPD4 EP300 ERC1 EXOC6B EZH2 FAF1 FAF2 FAM117B FAM168A FAM168B FASN FBXO34 FBXW11 FKBP5 FLNB FOXK1 FOXK2 GAB2 GALNT11 GALNT15 GALNT2 GAPDH
GATAD2A GFRA1 GIGYF2 GIPC1 GK5 GLG1 GNAI3 GNB1 GNS GOLPH3L GORASP2 GPC6 GPHN GPHRA GRIN2D GRSF1 GSE1 H1-10 H3-3B HACD2 HARS1 HAT1 HDGF HECTD1 HECTD4
HERC4 HEXB HIBCH HIF1A HIPK2 HM13 HNRNPF HPCAL1 HPRT1 HS3ST3A1 HSD17B4 HSP90AA1 HUWE1 IDH2 IGF1R IGF2BP3 ILF3 INTS6 INTS9 IPO7 IQGAP1 ITCH ITGAV ITGB3BP IVD
IWS1 KANSL1 KATNBL1 KCNH2 KCNH8 KCNQ5 KDM2B KIAA1328 KIDINS220 KIFC1 KNL1 KRT18 KRT8 KTN1 KYAT1 LARP1 LATS1 LDHA LETM1 LIN54 LIN9 LMBR1 LMTK2 LNPEP LRCH3
LRIF1 LRPPRC LRRC4B LRRFIP1 LSR LTBP4 LUC7L LYRM4 MADD MAFG MAGI3 MAP3K5 MAP4K3 MAP4K4 MAP7D1 MAPK1 MARCHF3 MARK2 MBD5 MBOAT2 MCM5 MDN1 MED13 MED4 METTL2B
MFSD12 MICU1 MKI67 MMADHC MPHOSPH8 MSN MTCH2 MTDH MTF2 NCALD NCAPD2 NCOA2 NCOA3 NCOA5 NCOA6 NCOR2 NDC1 NDUFAF2 NDUFS8 NEDD4L NEK1 NEK9 NF2 NFATC2 NFATC3
NFIA NPEPPS NSD3 NUCKS1 NUDCD3 NUDT3 NUDT5 NUP188 NUP98 OLA1 ORAI2 OSBPL8 OTUB1 OTUD7B P4HB PAFAH1B1 PBX3 PCNT PCSK7 PDE7A PDE8A PDSS2 PEAK1 PGPEP1 PHACTR4
PHF14 PHIP PI4KA PIP4K2A PIP5K1A PJA2 PKP4 PLEKHA5 PLEKHH2 PLEKHM2 PML POLR1A POU2F1 PPARGC1B PPM1E PPP1R12B PPP4R1 PRELID2 PRIM1 PRKCQ PRKRIP1 PRKX PROC PROS1 PRP4K
PRR11 PRRC2C PSMA5 PSMD1 PSMD14 PSMD4 PSMD6 PSME4 PSPC1 PTBP2 PTGES3 PTH2R PTK2B PTPN23 QKI RAB11FIP1 RAB27A RAB2A RAB3GAP1 RABGAP1L RACK1 RAI14 RAPGEF2 RBBP8 RBM15
RC3H1 RCC2 RDX REEP5 RELN RERE RFC3 RHOA RIPOR3 RLF RNASE3 RNF149 RNF213 RNF216 RPL14 RPL15 RPL30 RPL37 RPL5 RPLP0 RPLP1 RPRD1A RPRD1B RPS11 RPS14
RPS2 RPS21 RPS6 RPS6KC1 RPS8 RREB1 RSRC1 RTN3 RTTN RUNX1 SAMD4A SBNO1 SCFD2 SCN9A SEC24B SELENOI SEM1 SERBP1 SERINC1 SETX SFMBT2 SFPQ SFXN1 SH2B3 SLC25A15
SLC25A17 SLC25A25 SLC25A3 SLC2A3 SLC38A2 SLC39A6 SLC3A2 SLC45A4 SLC7A1 SMARCAL1 SMARCC2 SMG1 SMG7 SMIM44 SMYD2 SMYD3 SND1 SNRPC SNRPD2 SNX2 SOD2 SORBS1 SORT1 SPC25 SPPL2A
SPPL3 SPRED2 SPTBN1 SRMS SSBP2 ST3GAL3 STAM STAU1 STAU2 STIM1 STIP1 STK24 STON2 STRBP STT3B STXBP4 SUCO SULF2 SYCP2L TACC1 TACC3 TAOK3 TBC1D31 TBC1D5 TBCA
TBL1X TCEA1 TCF12 TDRKH TEAD1 TGFB1 THOC2 TLK1 TLK2 TMEM192 TMOD3 TNRC6C TOM1L1 TOP1 TOX4 TRA2B TRAF3 TRAK1 TRIM33 TRIM37 TTBK2 TUBD1 TWSG1 TXLNG TXNDC11
UBA52 UBAC2 UBAP2 UBE2D2 UBE3C UBR2 UBR4 UBXN2A UBXN6 UGDH UHRF2 UQCRC2 USP39 USP47 USP9X UTP14A VAMP2 VPS37A VPS41 WBP11 WDR43 WDR45 WDR59 WDTC1 WNT5B
WWOX XPC XPO7 XRN1 XRRA1 YBX3 YEATS2 YIF1B YLPM1 ZBTB43 ZCCHC7 ZFC3H1 ZFP30 ZMPSTE24 ZMYM2 ZMYM4 ZNF106 ZNF280B ZNF280D ZNF43 ZNF609 ZNF638 ZNF652 ZYG11B

Down-regulated or lower (500):
ABCB10, ABCC1, ABHD2, ABHD5, ACACA, ACBD6, ACSS2, ACTN1, ADAMTS14, AFF4, AFG3L2, AGO2, AGO3, AGPAT5, AHCYL2, AK1, AK2, AKAP10, AKAP8L, ANGPT1, ANK3, ANKIB1, AP2S1, AP3B1, APOC1,
ARB2A, ARHGAP11B, ARHGAP15, ARHGAP21, ARHGAP24, ARL15, ASAP1, ASPH, ATF5, ATF7IP2, ATL3, ATM, ATP11A, ATP1B3, ATP2A2, AUH, AVL9, BAG6, BAIAP2L1, BANP, BAZ2B, BBX, BCAT1, BCAT2, BCL2L1,
BCR, BICRAL, BLTP1, BMAL2, BRAF, BRD10, BSG, BTBD2, CAPZA1, CARS1, CASS4, CBFA2T3, CCDC47, CCDC91, CCNI, CCT5, CD53, CDC42BPA, CDC42SE2, CDCA2, CDCA8, CDK13, CDK19, CDK6, CENPC,
CEP290, CHCHD3, CHD4, CHD9, CHKA, CLCN3, CLIC4, CLIP1, CLSPN, CNOT9, CNST, COG8, COLGALT2, COMMD10, CORO2A, COX7A2, CPEB4, CPQ, CPSF3, CREBBP, CRKL, CRPPA, CSE1L, CSNK2A2, CSPP1,
CSTPP1, CTBP2, CTDSPL, CTPS2, DCAF1, DDB2, DDOST, DDX56, DENND4A, DGCR2, DHX15, DHX34, DMGDH, DNAAF9, DNAJC2, DNM1, DOT1L, DPY19L3, DRC8, DROSHA, DSG2, EEF2K, EFTUD2, EIF1, EIF2AK4,
EIF2S3, EIF3A, ELOF1, EMC3, EML4, ENOSF1, EPB41, EPN2, EPRS1, EPS15, ERP44, ESCO1, ESD, ETNK1, ETV1, FAM193A, FAM193B, FBXL17, FBXO28, FBXO42, FBXW7, FDFT1, FDPS, FGF13, FHIT,
FLNA, FN1, FNIP2, FRRS1, FRYL, FTL, FXR1, GARRE1, GART, GBE1, GCLM, GDA, GDNF, GEMIN5, GIT2, GLUL, GMPR, GNAQ, GNAS, GNGT1, GON4L, GPC5, GRAP2, GTF2H1, GTF3C2,
H3C4, HBS1L, HEPH, HIP1, HMGA1, HNRNPR, HNRNPUL1, HOMER1, HOOK3, HP1BP3, HS2ST1, HSP90AB1, HSP90B1, HSPG2, IFT88, IGF2BP2, IKBKB, IKZF1, ILRUN, IMMP2L, INPP5F, INTS1, INVS, IPO9, JAK2,
JPT2, KAZN, KCTD3, KDM2A, KDM4B, KDM5A, KHDC4, KIAA0586, KIF14, KIF21A, KIF2A, KMT2A, LAPTM5, LDLR, LEMD3, LIN28B, LMAN2, LOC112694756, LRBA, LRP12, LTBP1, LUZP1, LYN, MACO1, MAML2,
MAP1B, MAP3K4, MAP3K7, MARCHF6, MARCHF7, MBNL1, MCM10, MCM4, MCM8, MDM2, MECP2, MED13L, MEF2C, METTL15, METTL8, MIA3, MMP12, MMS22L, MOB1A, MSI2, MTMR14, MTOR, MUSK, MVD, MYB,
MYH10, MYL12A, MYO19, MYO1D, MYO3B, NBAS, NCAM2, NCOA4, NCOR1, NDUFA10, NDUFB9, NEBL, NEDD4, NFAT5, NFX1, NGLY1, NIBAN1, NIPBL, NLK, NMU, NOL9, NOM1, NPAT, NR1H2, NR2C1,
NR6A1, NSMCE2, NT5DC1, NUMB, NUP214, NUP43, NUP62, OGA, OGDH, OIP5, OSBPL3, P4HA1, PAAF1, PACS1, PANK3, PBRM1, PCLAF, PCM1, PCMT1, PCNX4, PDCD11, PDS5A, PFN1, PGK1, PHB2,
PHKB, PHYKPL, PICALM, PIP5K1B, PKN2, POLA1, POM121C, PPARD, PPHLN1, PPIG, PPIL2, PPME1, PPP1R9B, PPP2R5C, PPP6R2, PPP6R3, PRKAR1B, PRKAR2B, PRKCA, PRKCSH, PRPF8, PRR16, PTK2, PTPN1, PTPRB,
PTPRS, PUM2, PUS7, QPRT, QSER1, R3HDM1, RAB3GAP2, RANBP3, RAPGEF1, RAVER1, RBBP4, RBBP6, RBL1, RBM14-RBM4, RBM23, RBM33, RBM6, RFX7, RGS20, RHAG, RHOH, RIPK1, RNF111, RNF115, RNF138,
RNF145, ROCK2, RPL22, RPL27A, RPL28, RPLP2, RPS15, RPS16, RPS18, RPS6KA3, RRM1, RRP15, RTF2, RUBCN, RUFY2, SAMSN1, SARS2, SCAF8, SCFD1, SDHB, SEC14L1, SEPTIN9, SERGEF, SETD2, SFSWAP,
SGMS1, SIPA1L3, SKIC3, SKP1, SLC20A2, SLC25A13, SLC25A16, SLC25A42, SLC27A5, SLC6A6, SLC7A11, SLC9A8, SLCO2B1, SMARCA4, SMCHD1, SNRNP70, SNRPA1, SNX1, SNX29, SOAT2, SORCS1, SOS2, SPAG9, SPG11, SPIDR,
SPTLC2, SPTY2D1, SQLE, SREK1, SRPK2, SRRM1, SRRM2, SRSF4, SSBP1, SSR2, ST6GAL1, ST8SIA6, STAT5B, STK40, STRN3, STT3A, STX5, STXBP5, SUMF1, SUPT3H, SYT10, SZRD1, TAF15, TAF2, TAF8,
TAOK1, TASP1, TBL1XR1, TCP1, TENM1, TET1, TET2, TFCP2, TFDP1, TFPI, THADA, TIMP1, TLN1, TM9SF4, TMEM135, TMEM164, TMEM165, TMEM87A, TNIK, TNPO2, TOP6BL, TPT1, TPX2, TRAP1, TRAPPC12,
TRIM24, TRPM7, TSLIG1, TSNAX, TYW1, UBA2, UBAC1, UBC, UBE2H, UBE2K, UBE4B, UBL4A, UBN2, UFD1, URB1, USP24, USP32, USP34, USP48, USP6NL, VEPH1, VEZT, VHL, VIM, VIRMA,
VPS29, VPS35, VTA1, VTI1A, WDR26, WDR33, WDR70, WSB1, WWP2, XRCC2, YARS1, YBX1, YTHDC2, ZBTB20, ZC3H4, ZMYND8, ZNF121, ZNF124, ZNF207, ZNF292, ZNF318, ZNF367, ZNF518A, ZNF566, ZYG11A
